# CRCGN015_HEPG2_48H:P06

Organism: Homo sapiens
Source: Harmonizome dataset Carcinogenome Chemical Perturbation Carcinogenicity Signatures
Set type: small molecule perturbation
Association: gene-small molecule perturbation associations by differential expression of gene following small molecule perturbation
Measurement: gene expression by L1000 assay

doxorubicin 10.89 um perturbation at 48 h in HEPG2 (Carcinogenome)

Increased expression (1000):
ICAM5, ANO2, OR10J1, INSL5, GPR162, HHLA1, TMEM158, CNGA1, GFRA4, NALF1, FAM90A1, OR3A3, APOL5, AP4M1, ENTREP2, OTOR, SERPINI2, KCNA1, WNT7A, SLC2A4, CELA2B, IL25, PIK3CA, GPR132, CRYBB1,
GHRH, TAAR5, HTR6, PNLIPRP1, CINP, AQP8, HPCAL4, KCNB1, IQSEC2, NECAB2, TAS2R1, AIPL1, REM1, PPP1R13B, SLC4A3, B3GALT5, CHST4, PTPRN, KRT83, RTL8A, OR10H3, TERT, PRKCE, RAB43, A4GNT,
GPRIN2, PRKAR2B, ASIC2, CACNB3, BMP10, NXPH4, LDOC1, CLDN8, FRMPD4, MTMR10, PRRG2, LDAF1, CAMKV, THRB, CAMK1D, OR12D3, SLC7A4, RIMBP2, OPRD1, FUT1, SRI, PTPN7, BEST2, ZNF415, TCEA2,
CSN1S1, SEMA7A, PDE6B, EFNB3, DNAI4, TRIM11, CA7, SLC15A3, ATP8B3, VENTX, THEMIS2, OPN1MW3, CSRNP3, GPR15, ADAM30, DRD5, NYX, IAPP, PMFBP1, CRYBA2, FFAR3, CFAP69, GCG, KRT32, DPF1,
APOBR, CAMK2B, RTP4, CALY, CEP15, DRD1, PAX1, CACNG3, SPI1, CRYGB, ACVRL1, TIMP2, KCNC4, GHSR, AK5, PRKG1, SLC5A2, EPHB6, SNX7, PRAMEF13, KCNJ4, GRPR, DUSP21, TAS2R3, AP3M2,
NIPSNAP3B, FSHR, AANAT, ARHGEF9, KCNJ5, TP73, HTR1E, PLD3, GRM5, CRYBA4, NCS1, GNGT2, RBPJL, AJAP1, KIR2DS2, WNT6, PIK3R5, BTBD8, CD300C, VTCN1, ETV2, JPH3, AGK, PRSS16, MOCS1,
PPIL6, KIR2DS4, ARPIN-AP3S2, SLC8A2, HSD17B1, DOC2A, KLK5, PRDM12, TMEM8B, NPY4R2, ZNG1A, DGKB, ADTRP, TRIM13, DENND2A, PCDHB8, GABRQ, JHY, LBX1, NFKBIL1, NKX2-5, TSKS, S1PR5, PRSS50, MAPK11,
GUCA2B, AGTR2, SLC9A3, CD101, KCNQ3, PFKM, RPS6KA6, FHIT, DNAH6, SSTR4, ABHD8, GPRIN1, HTR1A, NCR3, IL1RAPL2, CLEC5A, TAS2R13, ZNF154, NTSR1, GHRHR, CACNG2, EMX1, KIR3DL1, DAGLA, TRPC6,
GABRA4, CSDC2, KCNE1, MCHR1, LOC102725023, GPRC5D, ACVR2B, GRM7, PDE1B, AVPR2, TRHDE, USP29, LARP6, CAPN9, NPAP1, CDC50B, JMJD4, TYW2, NPVF, KLK15, RASAL1, TUSC3, DRD2, MYO3A, INA,
CASS4, FSD1, SCN3B, FOLR3, CCDC33, HIGD1B, CYP17A1, UGT2A1, SPIN2A, SLC1A7, SLC24A4, CDK5, FAABTP, NUDT11, TNNT1, ATOH1, CHD6, MYO15A, CCRL2, TAGLN3, SARM1, GJA5, UBE2L6, KIF26B, RSPH14,
EFNA2, GIPR, RARG, NR5A1, PNLIPRP2, IL12RB1, B3GALT1, TRPM2, MLNR, CEBPD, CNKSR2, HSFX2, CD86, CHRM5, PGBD5, NEUROG3, ADAM11, ASIC4, H2BC17, BEGAIN, PARP8, CHST2, TDRD12, CCDC71, PTK2B,
STYK1, CABP1, FAM246A, GNAT1, SEC14L5, LDHB, CCL7, TREH, RHBDL1, PHF13, AMPD1, TNFRSF8, PCDHA6, FRMD1, E4F1, APOBEC3G, NPFFR1, ATRNL1, STOML1, MOXD1, ARHGAP22, TLR1, NMBR, DRC11, RDH5,
GNA15, GPR137, SIGLEC9, ARHGEF38, OR7A10, OR1G1, CACNA1E, GRIN2B, ZIM3, PDE6A, LINC02210-CRHR1, TMEM39B, ZNF467, GPR63, CAMK4, FAM163A, TMEM143, CIBAR1, ST7L, INS, GNG13, TSHB, SCN2A, SPRYD7, PCDHGA10,
FGF23, MSRA, OR1D2, FOS, MS4A12, DENND2D, PVRIG, KCNH1, PCLO, PITX3, UNC13A, XCR1, ETV7, PDE4A, TSHZ2, GH2, TULP2, FGF22, APOL3, RBM15B, LRRN2, LGALS13, CACNA1B, CDH9, PRSS23,
NHERF2, DUSP4, BFSP2, TBX4, ADAP2, TRPV5, LRFN3, PRLH, GATA1, OR3A2, KCNA10, HSPB3, CABP5, ZNF350, LALBA, ADRA1B, MYH15, ST3GAL5, GUCY2D, INPP4B, SV2A, IFNW1, OAZ2, SLC22A13, SEMA4A,
CHRM2, CA4, PGP, FABP6, OR11A1, NEK11, CABP2, CD300A, THSD4, POMC, EYA3, SCN4A, CSHL1, RNF122, OCM2, FSCN2, IL23A, PCDHB6, PYHIN1, MSH4, TDRKH, FZD1, SLC30A4, BSN, MED9,
EGF, FSHB, DNAH17, RAB4B, RNF17, SLC5A4, CIAO3, PNMA3, SLC6A5, CRABP1, IMPG1, KISS1, DLGAP2, ADAMTS8, NIT1, MMP23B, PRDM9, CCN5, RASL10A, ANKS1B, CD200R1, DIPK2B, CLXN, PRRG3, CAMK1G,
PCDHGB5, CCR1, OR2C1, GUCY1B1, SAMSN1, TMEM223, REC8, BUB1B, CLDN7, LFNG, CORO1A, CRHBP, NPBWR2, PDYN, TEF, NRGN, INHA, GPR173, RAB3D, PLA2G2F, LGI2, CCDC177, KCNQ4, CAMK2A, CALCR,
EML2, NTNG2, CHRM4, KRTAP5-3, CD8A, NCR1, NXPH3, PEX5L, EFR3B, FEZF2, PLA2G7, GPR6, SLC34A1, NME5, RXFP3, FPR3, CELA3B, RYR2, NOX4, WRNIP1, DYRK3, ZNF507, SYN2, PKDREJ, ARL4C,
MPP2, ARHGAP44, ARHGAP33, WNT2B, MSR1, TMEM40, CAB39L, TTC22, GJA9, FGF5, CELA2A, OR1E1, HDGFL3, ARHGEF4, ARF3, MUC1, PPFIA4, TLL2, CLDN14, CACNA1C, PITPNM3, RAB40A, DNAH2, OR3A1, SEPTIN4,
TENT4A, ZNF701, PARP11, BAIAP3, RUFY1, ZNF835, PLCH2, TACR2, FN3K, NHERF4, AGAP2, P2RY4, TAB1, BRS3, PILRA, SEC14L4, ANO3, TFPT, BMP15, OR2J3, HOXB1, IHH, NR1H2, UGT1A8, DGKQ,
TRPC4, HTR1B, BBS9, LRRC49, MGAM2, EFCC1, PAX4, ADGRB2, C2CD2, PDZD7, ZNF343, DRD3, TAS2R7, TNNT3, C5AR2, PRR15L, GPR32, MC2R, GUCY2F, IL7R, TIPRL, AMHR2, SRPK3, WDR7, ZBTB7C,
ADCY2, ANKRD37, TEX15, TFDP2, WNT2, HILPDA, CHRNA1, CD37, FBXO41, ASCL3, DOT1L, HAND2, PCDHGA1, HRK, TPSD1, IFT54, TLN2, BSCL2, ZBTB3, MED22, STXBP5L, AMOT, LOC128966586, KCNIP2, BRME1,
OR2H1, TSPAN12, BEX4, MAGEC3, TRIM45, G6PC2, CRELD2, XDH, PRKN, GNAO1, ADRA2B, LHX3, BTBD2, CLBA1, KLK1, KCNG2, CRYM, SLC6A12, NTN1, TRIM46, EXOC6B, CCT8L2, KIF25, PARM1, SLIT3,
CYP2A13, ZNF215, PCDHB1, EPS8L1, PSORS1C1, VAV1, ISYNA1, FRMPD1, CCDC87, HOXC5, MOB3B, CA5B, HCN4, TRHR, PGM5, CLEC10A, GJA3, TCP10L, TACR3, EHF, PIGR, IFT27, POM121L2, FAM3C, MYBPH,
MCTP1, AMH, MUC2, KHDC1L, MYH2, SIGLEC6, GPR21, KREMEN2, GHR, GABRG3, CRHR2, GNB3, PDE12, CRYGA, HESX1, SIGLEC8, S1PR2, TSNAXIP1, P2RX6, SLC22A14, OR2W1, GPR75, OR5I1, CYP26A1, DYRK1B,
CFAP43, IGSF6, PLSCR2, PSPN, CNTNAP3B, PALM, PTGIR, MRLN, ZNF239, SEPTIN5, DNASE1L2, MEAK7, IRF6, ITGA8, FOXB1, CDKL5, TBX2, TEX14, VPS50, TAS2R4, ADAMTSL4, ZKSCAN4, PCDHGA9, SLC2A11, EDN3,
CCR8, CRX, ALK, SCPEP1, OPN1SW, GJB4, FOXE3, MGAT4C, BRSK2, GFPT2, ZC2HC1C, DYRK4, MMP27, PCDHA9, GPR50, LOXL1, STX8, TAS2R9, PRND, TAF5L, CCDC102B, MMP2, OR1A2, B3GALT4, MC5R,
ADCYAP1R1, LAIR1, AKAP3, LIN37, FOXD3, ONECUT1, KCNQ2, CCR2, GRIK3, GPR18, DDX41, IFNA10, CYP7B1, KIF1A, OTUD7B, CD9, KCNJ1, CXXC4, ANGPTL4, ADAM18, PSENEN, RAPGEF4, CALHM2, SYN1, NTRK1,
MYO1F, DGKI, FOXG1, CALB2, ITGB7, PLEKHH3, FLNC, LINC02854, HAO1, TPH1, GPR68, SYP, ACTL6B, RNF25, EMC10, FRRS1L, IFNAR1, CHD9NB, CDH8, COLEC10, GCNT4, GFM1, AKT3, MLLT1, GUCY1A2,
PLEKHJ1, NEB, EFHC2, P2RY10, DOC2B, FGD2, POLM, IL1B, PEA15, TNFRSF13B, GPC1, SMIM41, BMP8A, IGFBP3, KIAA1614, CD80, ADAM8, RASGRF1, P4HTM, CARD14, CEP41, GTF2F1, BAD, CACNA1F, TMSB15C,
RAB36, POU1F1, TNFAIP8L2-SCNM1, CD22, SLC18A1, MC3R, HROB, OPRK1, KCNB2, PHACTR1, CDH20, THY1, SSTR2, PRKAG2, GDF3, H2BC21, HOXB8, H2AP, H1-3, PADI2, HTR2C, PTAFR, ABCA4, ATP2A1, SPATA17,
SACK1E, MSI1, RRH, NDUFAF5, ARHGDIG, CSF1, LY6H, INPP5K, OMP, DUSP28, CELA3A, PPOX, P2RX2, MECR, HECW1, PTGDR, LOC100652777, PREX2, KRT86, OR2F2, IL1RAPL1, HCRTR1, GABRG2, CETN1, PAPOLB,
LGALS9C, CA1, TMPRSS3, ENTPD1, FOXH1, BET1L, PTPRR, SERPINB2, FOXL1, KRTAP2-3, IL22, MPIG6B, CRMP1, NFATC4, OTUB1, CREBL2, N4BP3, PRMT8, COPS6, UCP1, LHB, DMPK, UPK1A, GABRB2, RLN2,
MOGAT3, PRKCG, VWA7, SYNPO2, SSBP2, ATP2B3, LIN7B, PGAP4, PLEKHO2, CDCP1, BMP5, ZFP2, BFSP1, ACTL8, RUNDC3A, SNCB, KIR2DL4, GNG3, GPR37L1, LRRK1, SDK2, AQP2, CCDC134, OLAH, MUC3B,
SPEG, OR7A17, SIDT1, NEURL1, TRPM6, ZNF585B, FASLG, KCNS3, LYZL6, FGL2, LRTM1, NACAD, PROP1, GRM3, HAPLN2, UBQLN3, SLC12A5, COL19A1, ZPBP, TNFSF11, SLFN12, DPP6, PHYHIP, H4C7, RNASE6,
GPR85, CDADC1, SLC30A3, KIAA1549L, SCN5A, ALLC, SSTR3, FKBP8, ADH1B, TBCEL, GALR3, DRP2, RASA2, NTN3, USH2A, GNRH2, ALX3, NPR1, NEBL, SIGLEC7, RUBCNL, ATXN3L, SLCO1B1, NXF3, SPAM1,
HTR1D, SRCAP, CYB561, TGM5, CTRL, HIC1, HOXD9, SMCP, CSH2, WNT10B, HOOK3, EPN3, PLA2G1B, ARMCX4, HEYL, SIX6, SYT5, TLR3, RFX1, ZBTB48, ZP2, ARRB2, GABRA5, CHRNA10, CCR3,
RNASEL, PRICKLE3, OR2S2, FGR, RAPGEF3, TAS2R16, CLUL1, ADAM29, ACR, ANKRD34C, EDN1, CPLANE2, CASR, ADAP1, TLR8, B3GALT2, PDHA2, SLC28A3, DKK3, TDO2, VPS35L, ZNF365, PRAMEF10, PCDHA3, GNAT2,
FAM135A, ATG7, GPR31, DRG2, MYO16, RRAS, CYLC1, MYH1, LY6G6F-LY6G6D, COLQ, EFNA5, TMEM231, LRAT, PCDHA10, SOSTDC1, GABRD, CHRNA4, PAX7, PLEKHA2, PNMA8A, KRTAP9-9, PTMS, BPY2B, TRIM49D2, DHX58

Decreased expression (1000):
RPS4Y1, ALDH1A1, RHOB, S100P, ANXA5, CEBPA, CLTC, TBP, FASTKD5, YTHDF1, NFIL3, APOH, APOA2, NCOA6, IBTK, HERPUD1, MAP4K4, PPP2R3C, IST1, SRP54, YTHDC1, HSD17B11, RNASE7, ZBTB11, SEC23A,
ETFB, ANKRD10, SKIC2, SCAND1, AHSG, ASCC3, THAP11, PLK1, LPGAT1, TRAM2, TM9SF2, PPM1D, DDX5, VCP, HMGA2, SESN1, PUM2, EAPP, TXLNA, RPS6KA3, CASP7, GMDS, CSK, COMMD3-BMI1, APOB,
ANKRD17, C1GALT1, SEC16A, LASP1, MCM10, TARBP1, SLC25A13, FBXO7, MGST2, SERPINC1, ABCE1, AGMAT, APOC3, CNDP2, LGR4, C2CD5, NCK2, MARCHF7, MPZL1, MCM3, LYZ, SIGMAR1, ID2, EML4, FAM53C,
NCOA4, STAMBP, JPT1, ABCC2, CTNNAL1, LBR, GGNBP2, YIF1A, STAM, CASC3, ITIH2, SLC19A2, HACD2, ZC3H7A, CLOCK, YRDC, KPNA2, ALDH18A1, NOLC1, TRPC4AP, SEC31A, GOLPH3, KHDC4, FKBP3, LOC128125822,
PRPSAP1, WDR43, RANBP9, PROM1, IGF2BP2, SEC24A, ODAM, LARP4, CHPT1, C5, RSAD1, YTHDF2, PSMD10, AIMP1, IKZF5, APOA1, XPO1, MCUR1, ASXL2, MBIP, PARP1, KRT10, ATMIN, SRSF2, ARGLU1,
RPP38, MED17, PSMG1, SSR1, GALE, CSE1L, DDX52, VIL1, UQCC1, SLC7A6, PNN, FRS2, SCAF8, ATG9A, ETNK1, TMEM131, ENOPH1, ACIN1, TXNDC9, RBM14-RBM4, SLC17A9, NT5C2, SIAH1, RNF38, CRYZ,
SMG8, TUBD1, CCNA2, ZMYND11, ANP32B, OSBPL9, SEC23IP, GPC3, RPRD2, GRSF1, THUMPD1, CDPF1, UQCR10, EIF4ENIF1, B4GAT1, NUBPL, HNRNPDL, ARID4A, SEC24B, CCT3, WAPL, TLE1, ADNP, SPOP, GDF15,
POLR2B, IGFBP1, PITPNB, COPB1, TERF2IP, SAC3D1, RBM39, HNRNPF, ADGRG6, SIAH2, RNF220, CEP76, NNT, CENPN, CSTF3, STOM, NAE1, AKIRIN1, RNMT, MAPK1IP1L, TTC28, AGO2, ASXL1, SERPIND1, ABCF3,
TMEM185B, RBP4, UPF2, TAF11, SEH1L, PEBP1, KIF5B, RPS27L, WASHC4, PROS1, TGFBR2, BLVRA, USP1, IDE, GALNT1, COMMD3, RTCB, TPX2, NUP153, SLC39A6, CHKA, UBP1, MTTP, PRPF39, MEMO1,
MTO1, IARS2, AMBP, CEP43, PIK3C2A, KIF23, PDZD8, SLC43A1, PARP4, KIF14, CDKN1B, RPS15A, ATAD2B, STX16, SHCBP1, REV3L, ASF1A, ARL5A, CEMIP2, PCNA, RPL36AL, HPD, MRPS2, SUMF2, PHB1,
CCT6A, RANBP6, IDI1, CYP1A1, COL9A3, ARL6IP1, AOPEP, CRLF1, ZDHHC6, RDH14, USP8, NUP43, ANKRD40, KAT7, C4BPB, YME1L1, ANKS1A, PIEZO2, SLC30A1, EIF4E, TENT5A, USP6NL, DDX46, ERLIN1, CTSA,
OXA1L, HNRNPH2, UNKL, SF3A1, CLTA, PPP1CA, KMT5B, FGB, HNRNPD, FGG, PTCD3, KIF1B, PCBP1, PDF, LYSET, FOXK2, CMC2, RNF114, NPR2, PPP2CA, LUC7L3, RELN, SERINC5, TFB1M, AFG3L2,
TEFM, IL17RB, TBC1D4, INTS13, HNRNPK, SHOC2, SETD1B, ISCU, HNRNPA2B1, MRPS7, CPSF6, GOLT1A, EHBP1, RPS27, MAP4K3, CDCA3, NCOA3, NDRG3, BCLAF1, SACS, SMCO4, ALG8, UBE4A, SH3BP4, ATP1B1,
USP6, HSF2, TRIAP1, FOXRED2, ZNF189, SUPT16H, CTCF, ASDURF, LRPPRC, SNAPC1, LCMT2, PUM1, ABCG5, SS18L1, MEX3C, PPP1R8, RBBP4, SLC22A5, TSPYL1, HADHB, KIN, MTPAP, KCTD3, HNRNPM, SMIM10L1,
RABGGTB, EIF5B, MAP3K4, USP7, PRCP, CSTF1, UCKL1, YTHDF3, PRMT5, PALS1, SFPQ, EMC8, LIN7A, POLR3E, TXNDC5, TOB1, UBB, SLC27A2, SULT1A2, DHRS2, VPS26A, MED23, NHERF1, NFKBIA, SPAG9,
PHF10, SPAST, VDAC1, PSMA6, BICD2, NEMF, ORM2, SAA4, PLAGL2, ITPRID2, CTSH, MTUS1, F7, RPS26, NIPSNAP1, HNRNPR, SBNO1, REV1, HSPA4L, CD99, SNRPG, HSD17B7, COX15, TIMM9, UBC,
SNF8, PAK1IP1, CRY1, FER, GIGYF2, VAT1, NUDT9, AP1G1, PCMTD2, LYRM1, RAB5IF, HSPE1, DHX29, DNAJC9, LAMC1, GCSH, HMOX1, PYCR1, CAPN7, SACM1L, SERINC1, PAAF1, MBNL3, BMS1, BLMH,
RIOK2, APOM, BLTP3B, DKK1, HHEX, OGFOD1, AAR2, CEP85, WDR12, RPN2, CNNM3, DYNLRB1, GCNT3, GID8, RTRAF, COASY, FGA, YWHAB, TMEM135, XYLT2, ORC6, COCH, PALB2, SSUH2, SLC25A2,
WAC, RNF103, MRPL19, CD164, SLC16A6, CTR9, CAPRIN1, ZNF518A, PSMA3, UBE4B, VPS54, EIF1AY, CMPK1, BNIP2, MGA, IGF2R, ATP6V1G1, ATP5PD, HADHA, LRRC59, LIN7C, PISD, NIP7, MARF1, RANBP2,
GPBP1L1, ORM1, SNX24, SPHK1, SERPINA10, ITCH, NPIPB5, PPM1H, SEC61B, APPL2, KIF18A, MPHOSPH10, VPS4B, ZBTB24, PGM3, IARS1, SNX5, LANCL1, TMEM11, IGF2, MPC1, FAM8A1, G3BP2, COX5A, SEPHS2,
MRPL3, KDM5D, ADI1, PSMB1, NSMCE4A, IQGAP2, KEAP1, HELZ, TFPI, BANP, FXN, AXIN1, ASPSCR1, MTMR2, ARHGAP5, FDFT1, DHRS11, CCDC59, CPNE1, MRFAP1L1, MRPS30, USP14, NEK9, RPS27A, STAT3,
SRSF8, MED13, U2SURP, WDR11, TUG1, NUP133, PM20D1, POLDIP2, SERPINB1, CDK6, WDFY3, SLC22A3, KDM2A, POLR2D, KIF20A, RAI1, POGLUT2, PRP4K, SLC25A3, TOP2A, MAN1A1, GUF1, PIPOX, CPB2, NPC1,
GOLGA3, FABP1, BTAF1, MAGED1, JADE1, DOLK, WDR6, MAPRE1, SUCO, BIRC2, ATAD2, PSMD5, QPRT, RBM15, UTP3, ABCB6, GCNT1, ZNF556, AKAP8, LIPT1, ARHGAP12, ZFYVE16, DPM1, NDUFB1, MUL1,
RPS13, EZH2, FNBP4, PRKAR1A, TMEM267, CKLF-CMTM1, DONSON, AURKA, BAG2, KIF2C, SERBP1, SLC20A1, SUSD6, THAP12, ATP1A4, RAB4A, SH3D19, PIK3R4, HDAC1, CLINT1, PLAC8, SRSF3, CDKN3, RPS6KC1, DYNC1H1,
TRAPPC4, HEATR3, NACC2, ASGR1, MRPS18B, CPPED1, AUH, CDC6, ABTB2, SRPK1, ZMAT3, IMPA2, A1CF, SCFD1, GALT, ARCN1, HMG20A, BAZ1A, DMAC2L, GSTA4, RBBP6, PTS, PARG, PPP6C, MSX1,
FIP1L1, MAPK6, ARFGEF2, USP24, ZBTB35, SOCS6, PMPCA, RCOR3, MIS12, MRPL46, NME2, GOT2, JMJD1C, UCK2, DOK4, RALGAPB, TJP2, CCNB2, PPP2R2A, CGGBP1, TCF12, CHEK1, DDX3Y, JARID2, SPG11,
COQ2, DCPH1, TBC1D8, TMT1A, TIA1, VMP1, ELL2, AKR1D1, HLF, DNMT3B, EP300, ADAM10, SPC25, ZFX, CCDC6, TTC31, WDR82, SLC4A1AP, NDE1, B2M, SOAT2, MDC1, GALNT2, TIMM13, ASH2L,
FGL1, PEX3, SPTAN1, KIAA0232, ACY1, CORO1C, JAK1, PPP4R3B, NUP62, RBM4, ANAPC1, UQCRC2, NOL8, SLC41A3, DPH2, MRPS16, ZZZ3, GRHPR, AVPI1, CTDSP1, TAF1D, P4HB, ECD, USO1, ELOVL6,
PNPO, USP22, NOL7, CDC123, RAB1A, NOAZFP, TRIP12, TOMM70, CNPY2, UBIAD1, PPP4R1, CDR2, PHOSPHO2-KLHL23, SOAT1, DDX18, GNL3, SCRG1, CHMP7, SREK1, EXOC5, ACTG1, NEDD4, GSPT1, TASOR2, IPO7,
CHSY1, BRIX1, LRBA, SNRPD3, GEMIN2, OTUD3, PSPH, RMI1, CCT7, TMX1, PRDX1, ZHX2, BZW1, AIMP2, ATP7B, SNX6, GAS2, MDN1, IRS1, TOR1AIP1, CTSG, SPATA20, DDX10, CARMIL1, ASTN2,
XPO6, JTB, SLC35H1, UTP18, DLGAP5, DSN1, DNAJC1, MSL2, VEZF1, NEDD8, ARID3A, ROCK2, RBM25, ARF4, NUP54, EPRS1, EPM2AIP1, RCOR1, KLHL21, GNA11, POLR3D, EIF4A3, TLCD3A, DENND5A, ZC3HAV1,
MRS2, MAP2K3, CNRIP1, SIRAL2, GOSR1, IPO4, CNOT9, ZC3H4, HMGCS1, TUBG1, DAZAP1, PANK2, BOLA2B, ATXN7, PSMD12, MNAT1, RHOT1, ILK, GCFC2, ZNF443, TSPAN14, SORL1, ZNF207, PCBD1, DDX1,
POLA1, SETX, CLPB, SRSF9, CIRBP, ISCA1, ASAP1, ZNF143, TMUB2, TFB2M, DAAM1, DEK, OLFML2B, TTI1, PROSER1, UBR2, CNOT1, COBL, ZCCHC8, MBNL2, SYNGR2, NAA35, SRSF6, FBXO11, SLC35D2,
RDX, TMEM87A, RFX7, NUP98, LOC112694756, HP1BP3, SAP30, MORC4, G3BP1, DLAT, KIFBP, DDC, EIF3B, CKAP2, DDB2, XPO7, BTBD3, SRPRB, XPNPEP1, PTPN13, INTS12, CENPA, ID3, SEMA3B, CCND1,
UBAP2, TOR1AIP2, ERBB3, YTHDC2, HNRNPU, ACTR10, SON, NARS2, SULT2A1, RFWD3, STRN3, CWC25, CBFB, MAP1LC3B, CEBPG, SCML1, PCF11, FAM222B, UTP20, CHMP4B, FTL, H3-3B, ARFGAP3, NR0B2, SPTLC1,
MKI67, TRAPPC8, RNASE4, RCHY1, SEC61A2, E2F6, FLT3, POLG2, CDIPT, CCNJ, RMND1, ERAP2, TIMM10B, ZDHHC7, MCM5, PES1, ITGA6, ZSCAN5A, ZNF24, NT5C, PPP1R12A, GAPVD1, SKIC3, EDF1, CBLL1,
ARID4B, MED28, EIF3A, BCAT1, COIL, MYC, C4A, ERAL1, RBM7, KLF10, TRIM28, KDM1A, CFI, CDCA4, GLRX, TRIM27, TOP2B, IGFBP4, CH25H, DCTN5, CDK4, FN3KRP, MRPL12, PPRC1, DENND10,
VCPKMT, PAICS, ATP5MC1, CBX3, GOLGA6L9, OIP5, TUBGCP3, SKA1, EIF5, GRB14, TLK1, SIX1, ITIH3, GDI2, TSC1, ENDOG, LCAT, TRIM26, RPP40, PSMC6, UFM1, H3-3A, S100PBP, TNFRSF10B, DIAPH1,
NRIP1, RPS3A, RBM12, SUZ12, SERPINA7, DGKD, CST3, NDUFC1, NPLOC4, ROCK1, BMP4, LRP5, NAA16, SOCS5, LARS1, SNRNP25, ZNF761, UTP11, INPP5F, CEBPZ, HSD17B12, SAMM50, ELF2, UPF3A, SLC38A6,
ZFAND5, ABCD3, METTL8, SGPL1, ZNF84, RETREG3, MZT2B, RPS6KA1, ANXA7, ZDHHC24, QDPR, AGTPBP1, MRGBP, MTHFD2, NDUFAF4, GTPBP4, SORD, DCUN1D1, MYO5C, P3H1, SPPL2A, MACF1, ALG3, DDX42, EIF3J
